# Combining Ordinal Clinical Measurements GSE98739 1

Organism: Mus musculus
Source: Enrichr library RNAseq Automatic GEO Signatures Mouse
Set type: genes differentially expressed between conditions of a GEO RNA-seq study

Up-regulated or higher (250):
Aar2 Actl6a Adgre5 Adgrl2 Afg2a Ahr Aifm1 Alcam Ank Anxa1 Anxa2 Anxa5 Apex1 Arf2 Asf1a Atp1a1 Aurka Axin2 B3galt6 B9d2 Bcl10 Bnip2 Btg2 Bub1b Bub3
Bud31 Bzw1 Calr Ccar1 Ccnb1 Ccne2 Cd9 Cdc20 Cdk1 Cdk7 Cebpd Cenpa Cers5 Chtop Cip2a Cks1b Cks2 Cnksr3 Col8a1 Cox6c Crnkl1 Cryab Ctxnd1 Cxcl12 Dbi
Dcaf13 Degs1 Dhcr24 Dhfr Dnaja1 Dnajb9 Dnttip2 Dolk Dpp7 Ect2 Edil3 Efemp1 Egr1 Eif1a Eif3j1 Eif4g2 Elovl6 Emc3 Emc7 Eny2 Eps8 Errfi1 Etf1 Fam133b Fbln5
Fdps Fen1 Flrt2 Fmod Fos Gm10053 Gm10075 Gm6166 Gmppb Gpx1 Grpel1 Gskip H2-DMa Hmcn1 Hmgb3 Hmgcs1 Hnrnpdl Hnrnpk Hspa13 Idi1 Il1rl1 Insig1 Ints14 Irs1 Junb
Kctd10 Kdsr Kif11 Kif20a Kif22 Kif2c Kif4 Sco1 Klf10 Klf6 Lap3 Lig4 Lin54 Lin9 Lmo7 Lrr1 Lrrc59 Lsm3 Lsm5 Lztfl1 Mad2l1 Mapre1 Mcm5 Mcm7 Med4
Mgp Mgat2 Mrpl20 Mrps6 Mrps7 Msantd4 Mtap Mterf3 Nab2 Nifk Nip7 Nipal1 Nmd3 Nol8 Notum Nrbf2 Nrg1 Nrp2 Ntn1 Nudcd2 Nuf2 Nup35 Nusap1 Orc6 P3h2
Pbdc1 Pcdh18 Pclaf Pcna Pdgfrl Pdia3 Phactr4 Phospho2 Pif1 Plat Plscr1 Pnpt1 Rpa2 Pomp Pop4 Ppat Ppie Ppp1r8 Ppp2r2a Pramel12 Prpf38a Prss23 Psmc2 Psmd14 Ptcd3
Ptp4a1 Pycr2 Qki Rab5a Racgap1 Rbm22 Rbm34 Rexo2 Ripor2 Rnmt Rpf1 Rraga Rrm1 Sap18 Sat1 Scube3 Sdhaf2 Sec61a1 Selenos Serinc1 Serpina3h Sertad1 Sf3b6 Shcbp1 Shmt1
Sirt1 Skp2 Slc10a3 Slc20a1 Slc38a2 Slc5a3 Slc6a9 Slco1a5 Smarce1 Smn1 Snrpb2 Snx9 Sod3 Sparc Spcs2 Sprr2a2 Sptlc1 Ssr1 Stom Strap Stt3a Syvn1 Tacc3 Tatdn2 Tbc1d15
Tceal8 Tesk2 Tex30 Tm4sf1 Tm9sf2 Tmed5 Tmem101 Tmem167 Tmem41b Tor1aip2 Traf2 Trappc13 Twf1 Tyms Ube2c Ube2n Ube2v2 Ugdh Usp50 Utp14b Yme1l1 Ywhaq Zfp36l2 Zmpste24 Znhit6

Down-regulated or lower (250):
Gm9794, Vps13a, Dnmt3a, Poglut3, Spaca6, Ankrd13d, Fam120c, Dennd4b, Coro1b, Nme5, Arhgef10, Pla2g6, Hspa8, Llgl1, Zc3h6, Dip2c, Vegfb, Sh3tc1, Pkp3, Clmn, Chd5, Akap8l, Hmgxb4, Abcc4, Rfx2,
Ano1, Inha, Nop53, Kifc2, Ttc14, Arhgef25, Pold1, Klhl17, Zfp512b, Tmem106c, Plppr2, Kcp, Smurf1, Ppm1m, Hdac11, Gm37988, Tmem44, Rhbdd2, Katnal1, Letmd1, Man2b2, Igfbp4, Myo7a, Fam161a, Kash5,
Zdhhc1, Rph3al, Tars3, Anks6, Tmem8b, Arvcf, Rnft2, Pim3, Kif21a, Gm2174, Rsu1, Mpp2, Fam234b, Enpp5, Dis3l2, Flrt1, Pcnx1, Zfc3h1, Coro2a, Heg1, Nphp1, Dnajc18, Cep57l1, Lman2l, Acvr1b,
Phf1, Pold4, Zfr2, Arhgef5, Ccdc159, Camta2, Sqor, C2cd2, Zdhhc24, Spire1, Gramd1a, Pkn1, Inppl1, Mink1, Samd14, Nf1, Pygb, Hivep1, Agrn, Prrc2b, Gm20302, Rreb1, Zkscan17, Rpl23a-ps3, Mpnd,
Aasdh, Sord, Ugt1a6a, Neil1, Plcb3, Ehmt2, Cep164, Zfp185, Ctbs, Adamts10, Vamp2, Abca2, Camk2a, Ccdc66, Cngb1, Hook2, Ppp4r1l-ps, Spg11, Synrg, Cplane1, Trrap, Dhrs9, Creb3l1, Slc9a5, Bcl2l2,
Kif1c, Cul9, Slc6a17, Crocc, Kif13a, Ccdc136, Gnb5, Ankrd26, Zfp652, Cgn, Tti1, Klhdc1, Ankrd29, Mavs, Btbd8, Fam131a, Bbs1, Gm14391, Slc2a8, Eef2, Ugt1a6b, Cnksr1, Rassf2, Mid2, Ogt,
Rps6ka1, Agl, Rpl3, Sfi1, Tgm2, Gm15459, Slc12a6, Atat1, Pacs1, Gaa, Dcaf6, Dync2li1, Pycr1, Snhg11, Xpc, Ppip5k1, BC017158, Irak1, Acad10, Amigo1, Nsd1, Map4k2, Fyco1, Cfap300, Ift172,
Proser3, Pold3, Prpf40b, Snap47, Bcorl1, Cdk18, Pofut1, TAZ, Dhrs3, Abcb1a, Dock6, Slc25a39, Zc3h12b, Arl2, Tmie, Dcxr, Inpp4a, Vamp1, Katnip, Pabpc1, Nrbp2, Dnal4, Rgs10, Vps13c, Dgkq,
Mib2, Cbx7, Rpl37, Dip2a, Dnajb14, Mical3, Cacnb1, Aarsd1, Morn2, Mapkbp1, Smarcc2, Ercc6l2, Eml6, Grk2, Aldh5a1, Cdc42bpg, Pls1, Pld2, Ankrd24, Armh1, Spice1, Ptpn3, Snrpn, Gm20517, Ptprs,
Dele1, Cep250, Dlg3, Ifnlr1, Dennd1a, Cep131, Nlgn2, Sbf2, Zmiz2, Gpam, Fgfr3, Stau2, Ticam1, Foxj2, R3hdm2, Ppp6r2, Rps6-ps4, Adgrb2, Arrdc1, Nsmf, Ddx17, Brpf3, Elac1, Invs, Fam149b

Study: GSE98739
